# GSE92364 1 V 3 ASPARAGINASE MOUSE

Organism: Mus musculus
Source: Enrichr library RummaGEO DrugPerturbations 2025
Set type: genes differentially expressed after treatment with a drug or compound
Resource: https://rummageo.com/

Up-regulated or higher (259):
Abca1 Acmsd Acod1 Acp2 Actb Adgre1 Adrb2 Aggf1 Alg8 Alpk1 Ambp Ang Anxa3 Aoah Apcs Arfgap1 As3mt Atf6b Atg16l2 Atp6v1g1 B4galt1 Bcap29 Blvra Btg2 C5ar1
Calu Cd302 Cd38 Cd55 Cebpd Celsr1 Cerkl Cfb Cfh Cfi Chd9 Cimip2b Cldn14 Clec4e Cngb3 Cntrob Col4a1 Colgalt1 Cope Cp Crip2 Csf3 Cxcl13 Cyrib Dad1
Dennd10 Dner Dnhd1 Donson Dop1a Dram1 Dus2 Dytn Lbp Eif6 Elf3 Elp5 Exd1 Faap20 Fam187b Fancc Fas Fcamr Fcer1g Fga Fgb Fgg Fgl1 Fgr Fndc3b
Fpr2 Fyb2 Gadd45g Gan Gca Gemin4 Gnl2 Gpr31 Gpr84 Hck Hcls1 Hnrnpc Hoxc9 Hp Hpx Hsf5 Ibtk Ier5 Ifnk Igsf6 Ikbke Il1a Il1b Il2rg Il6
Irak3 Isyna1 Itga5 Itgal Itgam Itih3 Itih4 Kbtbd3 Klf17 Lacc1 Lbr Lcat Lcn2 Lcp2 Lemd3 Litaf Lrg1 Lrrc25 Ltb4r1 Map1s Map3k1 Map3k6 Marco Marveld3 Mbd6
Mefv Mettl1 Mmp14 Mmp7 Mob3c Morf4l2 Mphosph6 Mroh9 Mrpl41 Mrtfa Ms4a4a Mtmr11 Mycbp Myo15b Ncf1 Ncf4 Ndst2 Nfkbie Nfkbiz Nodal Nos1ap Nrg4 Nt5c Ocstamp Or10j5
Orm1 Osmr Pcp4l1 Pdia5 Pdlim1 Pfkl Phf21b Pick1 Pid1 Pigbos1 Pigh Pik3r5 Pilra Plek Plekhs1 Plpp5 Pnp Pou2f2 Ppil1 Ppm1n Ppp1r11 Ptges2 Ptpn1 Ptpn2 Qsox1
Rabl3 Rac2 Rad9a Rap2b Raph1 Rbks Rnf135 Rpap3 Rps27a S1pr5 Saa4 Sbno2 Sdsl Sec61g Sla Serinc3 Serpina10 Spic Slc11a1 Slc11a2 Slc13a5 Slc15a3 Slc17a9 Slc37a1 Slc41a2
Slc45a1 Smpd1 Snx10 Snx6 Socs3 Sod2 Spcs1 Spindoc Spon1 Spout1 Srp14 Stat3 Steap4 Stx18 Supt20 Swsap1 Syk Syn1 Syne4 Syt11 Syt12 Szt2 Tapbpl Tdrd5 Tgm2
Thpo Tifa Timeless Tiparp Tlr1 Tlr2 Tmc5 Tmem176a Tmem176b Tmem196 Tmem268 Tmem41a Tmem62 Tmem87b Tnf Tnfaip3 Tnip3 Traf3 Treh Trh Trim3 Tspan4 Ube2v2 Usp35 Vasp
Vav1 Vps28 Wdr37 Wsb1 Xrcc4 Zcchc17 Zfp513 Zmat2 ZNF446

Down-regulated or lower (259):
Mip, Gm2a, Kat2b, Mreg, Cldn11, Ugp2, Entpd5, Scap, Abcb11, Pdpr, Flcn, Gstt1, Chrne, Rab3ip, Fcgrt, Acads, Ube2h, Bri3bp, Slc6a5, Dpp4, Stbd1, Ehhadh, Abcc2, Ephx2, Cs,
Aff2, Mlycd, Coq10a, Lifr, Myog, Gnaq, Ptgr3, Rmnd5a, Fbxl20, Wdtc1, Elovl5, Tmem245, Map2, A1cf, Acaa1a, L2hgdh, Mcm10, Amacr, Wdr45, Thra, Plpp3, Fbxo21, Dlec1, Papss2, Pmpcb,
Lpcat3, Tmem106c, CYP2F1, Ethe1, Lrit2, Cul3, Slc25a10, Hexa, Heca, Mrps35, Sim2, Dlat, Fxn, Htr7, Acsl6, Acat1, Snca, Sgcz, Sorbs1, Slc25a13, Brap, Cxxc4, Taok3, Adamts16, Upk3b,
Ugt3a1, Glcci1, Dyrk2, Impa2, Kdsr, Afm, Entrep1, Slc6a7, Cnot6l, Slit2, Sgms2, Man2a2, Coa5, Rdx, Prxl2a, Hacd4, Gaa, Rxrb, Tmem63b, Rps13, Plxdc1, Mycl, Eif3j1, Cdk19, Acsl1,
Aard, Cys1, Dock8, Artn, Tppp, Ca1, Lrp4, Nnt, Hadh, Samd8, Gas2, Ccnd2, Acsl5, Hspa12a, Sec14l2, Sdha, Cib3, Rab27b, Usf2, Nadk2, Mme, Tbc1d9b, Fam234a, Ccdc3, Ncam2,
Inmt, Prss50, Rab9, Phospho1, Serpinf1, Tmem106b, Nrep, Jade1, FTL, Ldlrad4, Abca9, Phlpp1, Plxna4, Bri3, Tnfrsf19, Man2b1, Cd7, Ca8, Adcy6, Erbb4, Trib3, Rab43, Zfand6, OR11L1, Pla2g4b,
Acox1, Rbl2, Acsm5, Gatb, Tfb2m, Penk, Gpx1, Nfix, Ppp3ca, Socs7, Acad8, Slc4a1, Pxdn, Creg1, Syne1, Pla2r1, Prkd3, Fat4, Mia2, Pebp1, Lrit1, Mtx3, Abcb6, Acacb, Syne3,
Clpb, Hook3, Dhdh, Mgat4b, Bhlhe41, Fitm1, Csad, Ttr, Acsf2, Eif4b, Cdh18, Chad, Ppp1r3g, Atxn2, Ak2, Lrrk2, Enpep, Ccdc171, Vwa8, Cpt1a, Cxcr4, Pex5l, Mfn1, Ddah1, Vdac1,
Hdac6, Fn3k, Rdh16, Pard3b, Prrx2, Pctp, Mif, Retreg2, Pcsk6, Mlxipl, Trem2, Gys2, Plekhg1, Ppargc1b, Gpat2, Pnpla1, Or52h1, HLA-DOB, Gclc, Trim10, Hibadh, Tgfbrap1, Ranbp10, Nr2f2, Isoc1,
Cd300c, Idh3b, Cidea, Col6a5, Elovl2, Sbf2, Gap43, Crocc2, Rasgrp3, Klhdc3, Thnsl2, Ppp1r16b, Sgtb, Cyp8b1, Decr2, Pitx3, Ca3, Camk1d, Kif1b, Crot, Sh3pxd2a, Syt1, Bcar1, Sord, Ppfia2,
Spg11, Gamt, Tlcd4, Slc4a10, Fdx1, Syne2, Tkt, Tmtc2, Gabarapl1

Study: GSE92364
